Set: tanespimycin-1006
Species: Homo sapiens
Database: Harmonizome dataset CMAP Signatures of Differentially Expressed Genes for Small Molecules
Set type: small molecule perturbation
Association: gene-small molecule associations by differential expression of gene following small molecule perturbation
Measurement: gene expression by microarray

Increased expression (99):
ABHD3 ABHD4 ACVR1B ADCY7 ARHGAP35 B4GALNT1 BAG2 BMP4 BRF2 BTN2A2 CAMK2G CCDC81 CCDC9 CCNG2 CHKB CHORDC1 COL3A1 CRELD1 CSRP2 DBP DDIT4 DIDO1 DMXL2 DNAJA1 DNAJB1
DNAJB4 DNAJC3 DPYSL4 EDRF1 ERP44 FGFR2 FKBP14 GBP2 GLRX HERPUD1 HMGCS1 HMOX1 HOXA1 HSD17B7 HSP90B1 HSPA1A HSPA1L HSPA4L HSPA6 HSPH1 HYOU1 JAG1 KDELR3 KDM8 LPIN1
LZTFL1 MANF MBOAT7 MED6 MLLT11 N4BP2L2 NAP1L2 NR3C1 OSBPL1A OSGIN1 P4HA2 PDE4DIP PDIA4 PIM2 PLA2G3 POPDC3 PPP4R3B RAB14 RABGGTB RFPL2 RGS2 SDF2L1 SEC24D SEL1L SERPINH1
SH3BGR SIRT5 SLC1A4 SLC5A3 SLC7A11 SNAI2 SNAPC3 SSBP1 TAGLN TES TNFSF9 TRABD TRAK1 TSPYL2 ULBP2 XIAP ZBTB40 ZMYND8 ZNF10 ZNF165 ZNF227 ZNF230 ZNF329 ZNF76

Decreased expression (100):
PMM1, CALHM2, UAP1L1, TUT7, KIZ, KLF10, SLC25A22, BIK, CHST10, TPST1, DUSP8, CD302, SCO2, TIPIN, JUNB, RHPN1-AS1, NABP2, CENPQ, AFAP1, SECISBP2, DNAAF2, LIAS, PMCH, MED22, GPATCH3,
ARL15, SMAD7, BAK1, MTRF1, TSEN2, KLF11, MB, ARHGAP29, SLC38A12, PRKCD, NFE2L3, RAD54L, CCDC88C, PWP2, P2RY2, MT1HL1, GUF1, FJX1, RIBC2, KRI1, LCP1, RPAP1, ZNF721, CTSK, ACKR3,
ZNF669, MITF, EGR3, CISH, MTA2, RPP25, CHAC1, FOXC1, PAQR6, GPR19, SH2B2, RBM14, SETMAR, BAMBI, TTF2, ZNF623, PCF11, CRYBG3, NUP42, GALK1, SEMA4C, TFRC, HIVEP1, NFKBIA, RRS1,
AOPEP, SYTL2, UNC119, DUSP10, LYPLA2P1, RGS16, MMACHC, ID1, SMARCAL1, KLF7, MTHFSD, GPRC5C, CYP20A1, TRAPPC12, OXR1, ERCC4, ZXDC, MAP1S, LDAF1, PMS1, RHBDF2, MYC, CNNM3, SIDT1, CYP1A1
